Organism: Homo sapiens
Source: Harmonizome dataset Tahoe Therapeutics Tahoe 100M Perturbation Atlas
Set type: drug perturbation
Association: gene-drug perturbation associations by differential expression of gene following drug perturbation
Measurement: gene expression by RNA-seq

Increased expression (45):
- HSP90B1 (heat shock protein 90 beta family member 1)
- PRRC2C (proline rich coiled-coil 2C)
- USP34 (ubiquitin specific peptidase 34)
- HNRNPC (heterogeneous nuclear ribonucleoprotein C)
- RBM39 (RNA binding motif protein 39)
- GAPDH (glyceraldehyde-3-phosphate dehydrogenase)
- YBX3 (Y-box binding protein 3)
- RTN4 (reticulon 4)
- KMT2C (lysine methyltransferase 2C)
- PABPC1 (poly(A) binding protein cytoplasmic 1)
- UBR5 (ubiquitin protein ligase E3 component n-recognin 5)
- EIF1 (eukaryotic translation initiation factor 1)
- PTK2 (protein tyrosine kinase 2)
- WAC (WW domain containing adaptor with coiled-coil)
- HSPD1 (heat shock protein family D (Hsp60) member 1)
- PDLIM5 (PDZ and LIM domain 5)
- ZFAND3 (zinc finger AN1-type containing 3)
- CTNNB1 (catenin beta 1)
- TRIO (trio Rho guanine nucleotide exchange factor)
- RABGEF1 (RAB guanine nucleotide exchange factor 1)
- HSP90AB1 (heat shock protein 90 alpha family class B member 1)
- PDE4D (phosphodiesterase 4D)
- PTMA (prothymosin alpha)
- KMT2E (lysine methyltransferase 2E (inactive))
- BIRC6 (baculoviral IAP repeat containing 6)
- HSP90AA1 (heat shock protein 90 alpha family class A member 1)
- SBF2 (SET binding factor 2)
- TPT1 (tumor protein, translationally-controlled 1)
- ATP2B1 (ATPase plasma membrane Ca2+ transporting 1)
- HSPA5 (heat shock protein family A (Hsp70) member 5)
- JMJD1C (jumonji domain containing 1C)
- SRRM2 (serine/arginine repetitive matrix 2)
- EZR (ezrin)
- IGF2 (insulin like growth factor 2)
- VMP1 (vacuole membrane protein 1)
- CD55 (CD55 molecule (Cromer blood group))
- TMSB10 (thymosin beta 10)
- AKAP12 (A-kinase anchoring protein 12)
- CDC42BPA (CDC42 binding protein kinase alpha)
- CALM2 (calmodulin 2)
- MYO1E (myosin IE)
- NKD1 (NKD inhibitor of Wnt signaling pathway 1)
- FNDC3B (fibronectin type III domain containing 3B)
- SERPINE1 (serpin family E member 1)
- PARD3 (par-3 family cell polarity regulator)

Decreased expression (59):
NDRG1, IMMP2L, FN1, GMDS, IGFBP5, MACF1, GRIK5, KCNMA1, AGAP1, HERC4, GPC6, CARD16, MAGI2, RPS16, SNX9, LAMB3, PITPNC1, STAG2, EGFR, ARHGEF12, SPATA13, MAML2, PALM2AKAP2, MAML3, LMO7,
SMURF1, RBM25, RPLP2, TCF7L2, MYOF, NAV2, PGK1, CEMIP, MYO5B, SEMA3A, NPAS2, WASF2, ERO1A, ASPH, ITGA6, PTGS2, VIM, ROBO2, ITGA2, SPAG9, MON2, EXT1, ZBTB20, PPFIBP1, KHDRBS1,
MYH9, RPL26, RPS8, GBE1, ITGB1, MKLN1, OGA, LDHA, RPLP1

Set: Neratinib_NCI-H596
Neratinib perturbation in NCI-H596 cell line (Tahoe Therapeutics)
